# KAT6A (DataSet_03_387)

Organism: Homo sapiens
Source: KnockTF
Method: differential expression after knockdown or knockout of a transcription factor or cofactor; direction is not given

Most changed genes, in the source's order (500):
IGSF1, G0S2, ACSM5, H4C13, RAB17, GC, SNORD58C, POU3F1, SVIP, SOHLH2, RNY5, TRO, ENTPD8, CAMK2N2, ZNF571, CYP4F2, AKR7A2P1, MMP16, KIAA0408, FGF14, SNORD116-8, PCDHGB3, IFI27, SPP1, KCNIP3,
SNORD50A, NRSN1, CPXM1, ITGA2, CD163, WNK3, SPOCD1, PPP1R9A, ELAVL3, ZNF208, EPCAM, UNC5A, DNAH6, ID3, NPR1, TFAP2C, SLC6A10P, FAM110C, MUC5B, AKR1C4, MIXL1, ADAMTS15, SCHIP1, RLBP1, LHB,
DPY19L2, HR, CDRT15, LPA, GABRA2, PTH2, GOLGA6L6, IFI44L, ATP2C2, SNORD98, CACNA1F, MGAT5B, CXCR5, SNPH, KY, CIMAP1C, MIR339, SDC1, CPSF4L, GJB7, MIRLET7D, TCL1A, MEGF10, RNU4ATAC, ZNF85,
VWA5B2, VXN, MIR3186, CLDN19, GLT8D2, ASB11, TBX15, KDELR3, IGSF5, SULT1A2, REEP2, TCF21, DIP2C, LRRIQ3, RARRES1, AQP8, LIMS2, ZNF831, NRTN, CELF4, ELN, MUC20, CHRNA2, SLC28A3, NOS1AP,
ABCG1, TMEM54, PDCD1LG2, MDGA2, CRYM, HNF4A, SLC6A8, CHRM2, PIWIL3, PRAP1, CALHM3, CDH19, GEM, CD207, GNG8, C3orf70, EGLN3, MIR630, B4GALT6, ROR1, P2RY14, APOC1P1, EDARADD, TRPM3, EMX2,
CDC42EP5, SERPING1, GPR161, ITGB3, OR10AD1, FAM135B, ODAD3, SNORD116-22, FZD7, SNORD70, C1QTNF1, VWA1, TTC9, NCAN, PAMR1, COL4A4, SYPL2, FSCN3, DPF1, CCR7, SLC16A12, OR7E91P, CALB1, TSGA10IP, LYPD5,
STXBP5L, ADAMTS12, RDH12, BOK, RSPO2, PGBDF, NR5A2, BTN1A1, NRG1, FGF9, LINC02909, HYAL1, UBE2Q2P2, ZMYND15, OAS1, GNG13, SLC5A2, MAP1LC3B2, PRR5-ARHGAP8, C5orf58, CETN4P, VMO1, SNCAIP, SEZ6, NCCRP1,
HSD17B14, L1CAM, TRIM55, DLX6-AS1, RAPSN, LOC339529, CEACAM22P, FCGR3A, LOC256880, CLTRN, GPR137C, OR2C1, SPDYE5, MIR1206, MUC16, KIF1A, ZDHHC22, NTM, KRT86, SLC8A3, FGF8, SNORD116-19, CD28, EPSTI1, CPLX1,
PLEK2, ANGPTL7, SYN1, SCNN1A, LDB3, NHLRC3, NOVA1, DNAH14, PKHD1L1, PRG1, NAALADL1, LRRC7, LGALS3BP, LRRC3B, BIRC7, IL19, MMP7, F2RL1, SLC26A9, ZACN, KCNA4, LOC100499489, UGT2B15, SMCR5, PKD1L1,
IL6, CABP1, VRTN, ARL9, OTOF, ABCC11, DPP6, SNORA37, CYP2J2, CYP7B1, DUOX1, SCARNA7, LGMN, TOX, MSX2, SNORA28, NPHP1, PTGDS, CKAP4, RASD2, IRF4, HBBP1, SNORD68, CLEC1A, CDRT15L2,
MCCD1, LAYN, RND2, ASCL1, MIR1281, SLC16A10, CIMIP2B, LINC02902, BEND2, LRRC4, ZNF833P, INSYN2B, PCDHA1, CNNM1, RASIP1, MYH15, RNU12, LOC100129534, PLAAT4, SNORD65, CPB2, MMRN2, APOBEC2, MIR3942, SNORD88C,
NRXN1, GALNT8, PCDHGA12, GJB5, SPATA17, ZNF625, OTOAP1, SLC34A2, SNORA1, MIR210, RS1, EID3, RALGPS2, SIGLEC1, FGD1, JAK3, MDH1B, SH3GL1P2, GYG2P1, IFI44, LAMA3, CARD11, RORA, SNORD1B, CHMP4C,
PURG, C11orf96, CP, BPESC1, IGF2, PLEKHG4B, SNORD6, C1QB, RSPO1, THSD4, RBP2, EGF, BCRP3, ARMCX2, H2AC21, MAFA, GRHL1, FGF17, LCA5, SLC9A9, PPM1J, PIWIL2, ZNF347, SNORD59B, DCAF8L2,
TMEM150C, MC2R, SNORA69, SECTM1, FAM9A, ZNF404, AQP6, TBC1D9, AKAP6, CYP3A7, RPS26P11, IGSF3, LOC100129935, STXBP6, ANKRD1, CAP2, HDX, SACK1F, LILRA5, FCGBP, NDST3, SYN2, TPSD1, THRB, ZNF880,
KCNN3, KRT79, NANOS3, ARC, LOC100128164, SNORA31, RMRP, CCNP, CLUL1, SCARNA15, AK7, SPDYE7P, GZMH, ZFPM2, TEX12, COL16A1, CYP2C18, PMCHL2, SNORA44, LRIT3, PLA2G2F, WFDC11, SLC41A2, IQSEC3, TFCP2L1,
GRK1, ZNF223, THSD7A, IGLL3P, HMX3, TMCC3, GPM6A, NTN4, ZIC3, NRXN3, SNORA12, C12orf75, NLGN1, C7, ADAM12, TCEAL4, TLR5, TRPM6, RFTN2, FLT1, BCAS1, FGF6, POPDC1, CORT, SDK2,
HBQ1, IL15, ABCA11P, CKMT2, CFAP97D1, NEURL1B, RNF151, BCRP2, CCDC144A, ADAMTS9, MAMDC2, NR4A3, BCORP1, FCGR2B, RPL29P2, GPNMB, GNAT2, EPHA10, C2, FAS-AS1, ADM, HSP90AB4P, TMEM51, IFI6, RPPH1,
RASL10A, ACP6, LOC100129931, GDF7, CDKN1C, SCARNA10, KASH5, RGPD6, GJD4, SLC8A2, SLC17A7, PRND, MIR4298, CD79B, KCNN1, TMEM132E-DT, ANXA2P2, PRG4, ZSCAN10, BCAR3, LAMA4, AMY2A, FXYD3, SOX2, IFITM3,
ASB12, RTN4RL1, DAB2, ELFN1, CTDSPL, ZNF204P, GRIN2B, LINC02913, LOC643387, SLC6A2, FGF1, ADCY5, HSPA7, ADARB2, B3GALNT1, ZNF726, KCNJ5-AS1, CA6, GRIN2A, SMAGP, FGF18, NPC1L1, SLC16A8, MTRNR2L5, TNNT3,
C1QC, TDH, GALNT13, THEMIS, DMRTA2, NLRP6, RAMP1, LOC145474, SCRT1, SNORD116-28, OR2B11, SLC5A5, SNORA38, CHDH, HLA-DPB1, IFIT3, TMPRSS11D, DMRTC2, ACOT6, MIR548A1, CRYBB1, RGS3, CSRNP3, PITX1, HBZ
